BRD-A13122391_16-HYDROXYTRIPTOLIDE_HEC108_6.0_h_0.08_um
Homo sapiens, Harmonizome dataset LINCS L1000 CMAP Signatures of Differentially Expressed Genes for Small Molecules

Set type: small molecule perturbation
Association: gene-small molecule associations by differential expression of gene following small molecule perturbation
Measurement: gene expression by L1000 assay

Increased expression (39):
1060P11.3, ACTG2, APOD, ASPN, BBLN, BSG, CKB, COL1A1, COL6A3, CYBA, DUSP1, DUSP22, DZIP3, FHL1, FSD1, FZD7, GSN, GULP1, H2BC12, HEPH, IDH2, IFIT1, JAG1, MAGED1, MLF1,
NID2, NLRP2, NR4A2, PBX1, PDLIM3, PRKACB, PRKAR2B, RAMP1, REEP1, RGS10, TBC1D31, XIST, ZKSCAN1, ZNF185

Decreased expression (50):
SCGB1D2 GPM6B TNFAIP3 DNAJA1 CXCL8 JMJD6 KEAP1 FTH1 GADD45B DNAJB9 MYC RAPGEF2 ZNF586 TCIM FOSL1 GRWD1 HSPA8 DDIT4 DDX3Y EIF5 C1S BTG1 NUP62 FAM13A IGHM
HERPUD1 EIF1AY MET TMT1A SLC38A2 HOXA5 CFI MED17 XBP1 ADM MAFB HMOX1 GAB2 MGLL MAFF LOC100505650 SOX4 NUP98 KCNJ15 DUSP6 IL1R1 CREBBP SFTPB TNIP1 MSL2
